Gene set: GSE100316_3_v_2_mtor_mouse
Species: Mus musculus (genes given as human orthologs)
Database: Harmonizome dataset RummaGEO Gene Perturbation Signatures
Description: lung steady state wt /variation wild type littermate alveolar macrophage vs lung inflammatory dcs ko /variation mtor {delta}apc house dust mite (hdm) treated d17 hdm mtor{delta}apc (RummaGEO, )
Study: GSE100316
Link: https://rummageo.com/term-search?q=GSE100316
Set type: gene perturbation
Association: gene-gene perturbation associations by differential expression of genes across RNA-seq samples from NCBI GEO
Measurement: gene expression by RNA-seq

Increased expression (542):
ABCB1, ABCC3, ABTB2, ACER3, ACOD1, ADAM15, ADAM17, ADAP2, ADGRE5, ADORA2A, AGTRAP, AHCYL1, AHCYL2, AHR, AIF1, AK2, AKT3, ALCAM, AMDHD2, ANGPTL7, ANKRD66, ANPEP, ANXA3, AOAH, AOPEP,
AP3S1, APOBEC1, APOBEC3H, APOC2, APOE, AQP9, ARAP1, ARG2, ARHGAP10, ARHGAP15, ARHGAP22, ARHGAP6, ARHGEF37, ARID5A, ARL5A, ARL5C, ARRB1, ASS1, ATP13A2, ATP1A3, ATP2B1, ATP6AP2, ATP8B2, AUP1, B2M,
B4GALT1, BAIAP2, BASP1, BCL2, BID, BIN1, BLNK, BLOC1S6, BST2, BTG1, C19orf38, C1orf54, C1QA, C1QB, C1QC, C3AR1, C6orf62, CA13, CAMK2B, CARD19, CAVIN4, CBLB, CCDC50, CCL17, CCR1,
CCR2, CD200R1, CD300A, CD300LB, CD300LF, CD37, CD38, CD40, CD52, CD63, CD72, CD84, CD86, CD93, CDS1, CEP85L, CERS6, CFAP410, CFB, CHST11, CHST14, CISH, CKAP4, CLCN6, CLCN7,
CLEC4E, CLEC5A, CLEC7A, CMKLR1, CMPK2, CMTM7, CNBD2, CNN2, COA5, COX17, COX7A2L, COXFA4L3, CPNE2, CPQ, CRIP1, CSF1, CSF1R, CTDSP2, CTSH, CTSS, CX3CR1, CXCL16, CYFIP2, CYP27A1, CYP39A1,
CYP51A1, CYRIA, CYSLTR1, CYSLTR2, CYTH4, DCK, DDHD1, DEPDC7, DHDH, DHX58, DOK1, DOK2, DUSP2, DYNLT2, ECE1, ECM1, EDNRB, EEF1A1, EEF1B2, EEF2, EIF3H, EIF4E3, ENDOD1, EPS8, EPSTI1,
ETNK1, ETV3, ETV5, F10, F13A1, FABP7, FADS1, FAM117A, FAM219A, FAM234A, FCGR1A, FCHO1, FCRLB, FEZ2, FGD6, FLNB, FLVCR1, FMNL2, FRMD4B, FSTL1, FUOM, FUT8, FXYD1, FYB1, GABBR2,
GAS2L3, GDF3, GLRX, GNG12, GOT1, GPR132, GPR171, GPR183, GPR35, GPR65, GRINA, GSN, GTSF1, GUCA1A, H6PD, HAMP, HBEGF, HCN4, HDAC7, HECTD2, HEXB, HIVEP1, HK1, HK2, HK3,
HMCN2, HMGCR, HOPX, HP, HPSE, HTRA2, IDUA, IFI27L2, IFIT2, IFNAR1, IFNAR2, IFNGR2, IGF2BP1, IGF2R, IGFBP6, IGSF6, IKBKE, IL10RB, IL1B, IL21R, IL2RG, IL7R, INHBA, INSL6, IRF2,
IRF4, IRF5, IRF7, IRF9, ITGA5, ITGAM, ITGAV, ITGAX, ITGB2, ITGB5, JAK2, KCNK13, KCNN4, KDM7A, KIF1A, KLC4, LACC1, LAP3, LAT2, LBH, LDHB, LGALS3BP, LGMN, LHFPL2, LIMD2,
LIMK1, LMLN, LPAR6, LPCAT1, LPGAT1, LPXN, LRPAP1, LST1, LTB4R, LTBP3, LY6E, LY86, MAF, MAFB, MAFG, MAN1A1, MAPKAPK3, MARCKS, MARCKSL1, MCOLN2, MDFIC, MDM2, MED13L, MFGE8, MFSD12,
MITF, MLKL, MLLT6, MMP12, MMP14, MMP19, MOV10, MS4A7, MSANTD3, MSR1, MTPN, MTUS1, MX1, MYO1E, MYO5A, MYOF, NAMPT, NBEAL2, NCF4, NDST1, NEDD4L, NEURL3, NINJ1, NISCH, NNMT,
NPC2, NPM1, NPY, NRP2, OAS3, OGFR, OLFML3, OSBPL8, OTUD1, OXCT1, P2RX4, P2RX7, PABPC1, PACSIN2, PALM, PAOX, PAPSS2, PARP12, PARP14, PARP9, PDCD1LG2, PDE8B, PDGFA, PDGFB, PDLIM4,
PEA15, PEAK1, PF4, PFKL, PGAP2, PGLYRP1, PI4K2B, PI4KA, PIGQ, PIGZ, PIK3CB, PIP4P1, PLAC8, PLAU, PLBD1, PLCB4, PLEKHN1, PLEKHO1, PLEKHO2, PLPP2, PLPP3, PLXNA1, PLXND1, POGK, PPFIA4,
PRKCB, PRKCD, PROCR, PRRG2, PSAP, PSMB10, PSMB8, PSMB9, PSME1, PSME2, PSTPIP1, PTAFR, PTGIR, PTGS1, PTGS2, PTPRE, PTPRJ, PTPRO, QPCT, RAB7B, RAI14, RASA3, RASA4, RASGRP1, RBM47,
RBPJ, RCBTB1, RCN2, RCSD1, RERE, REST, RGS10, RHBDF2, RHOQ, RIC1, RIGI, RIPK2, RIPK3, RNASET2, RNF128, RNF149, RNF186, RNF19B, RNF213, RPL19, RPL23, RPL24, RPL27A, RPL3, RPL4,
RPL7, RPS4X, RPS6, RPS9, RRAD, RRBP1, RTP4, RUBCNL, RUFY3, RUNX3, S100A6, S100A8, S100A9, S1PR2, SAMHD1, SBNO2, SC5D, SCLY, SCN1B, SCPEP1, SDC1, SDC4, SEMA4D, SESN1, SESTD1,
SFT2D2, SGSH, SH2D6, SH3BP1, SH3PXD2B, SLAMF7, SLAMF8, SLC11A1, SLC11A2, SLC22A4, SLC26A11, SLC27A1, SLC27A6, SLC29A3, SLC2A1, SLC30A4, SLC31A1, SLC31A2, SLC37A2, SLC38A6, SLC45A4, SLC6A8, SLC7A11, SLC7A2, SLTM,
SMAD3, SMAD7, SMOX, SMURF1, SMYD2, SNX18, SNX5, SNX8, SOAT1, SOCS3, SOCS6, SOD2, SORL1, SP100, SPHK1, SPON1, SPOP, SPRED1, SSBP1, ST8SIA4, STAB1, STAC2, STARD3NL, STARD4, STAT2,
STIM2, STX4, SUSD3, SYT11, TAGAP, TANK, TAP1, TAPBP, TBC1D8, TBXAS1, TCF7L2, TCIRG1, TCP11L1, TEF, TENM4, TENT5C, TGFBI, TIFA, TIMP2, TIPE3, TLR1, TMBIM4, TMEFF1, TMEM119, TMEM176A,
TMEM176B, TMEM50B, TNIP1, TNIP3, TNS3, TOR3A, TPCN2, TRAF1, TREM2, TREML2, TRPV4, TSPAN13, TSPAN3, TSPAN4, TSPO, TTC39C, TUBA1A, TXNDC16, UBE2L6, UNC93B1, UPP1, USP18, USP35, VEGFA, VPS37B,
WARS1, WNT6, WSB2, XAF1, XDH, ZBTB18, ZC3H12C, ZDHHC18, ZFAND5, ZFP36L1, ZFP90, ZMYND15, ZNF287, ZNF467, ZNF516, ZNF704, ZNFX1

Decreased expression (698):
ABCA2 ABCG1 ABHD12 ABHD15 ABHD17C ACAA1 ACADVL ACAP1 ACAT1 ACBD5 ACOX1 ACSS1 ACTB ACTN1 ACY1 ADAM22 ADAMTS2 ADARB1 ADD1 ADD3 ADGRL2 ADGRL3 ADIPOR2 ADRB1 ADRB2
AFAP1 AFDN AGAP1 AGMO AGPAT3 AK8 AKAP13 AKAP5 AKR1B1 ALOX5 AMPD3 AMZ1 ANGPTL4 ANKMY2 ANXA11 ANXA2 API5 APLP2 APOBR APOC1 APP ARHGAP26 ARHGAP30 ARHGAP9 ARHGEF11
ARHGEF3 ARL13B ARL6IP1 ARPIN ASPH ASXL1 ATAD2 ATP10A ATP13A3 ATP7B ATPAF1 ATXN1 ATXN10 AURKB B4GALNT1 BAZ1A BCAR3 BDH1 BEND6 BFSP1 BMAL1 BMX BTG2 BZW2 C2CD5
C5AR1 CALCRL CAMK1 CAMK2D CAMK2G CAND1 CAP1 CAPN1 CAPN2 CARD11 CBFB CCDC152 CCDC88C CCDC91 CCNB1 CCNB2 CCND3 CCNF CCPG1 CD101 CD164 CD2 CD302 CD44 CD47
CD81 CD9 CDC20 CDC25B CDC42EP3 CDC42EP5 CDCA3 CDCA7L CDK6 CDKL2 CDON CDV3 CELF4 CENPB CENPE CENPF CENPO CEP68 CEP78 CERS5 CHD5 CHLSN CHM CHP1 CHPF
CHST15 CIB1 CIB2 CIDEB CIDEC CKS2 CLDN1 CLIC4 CLIC6 CLMN CLUH CMC2 CNNM2 COLGALT1 COMT CORO1A CORO1B CORO2B CORO6 COXFA4 CPED1 CPNE5 CPNE8 CPT1A CPT2
CREB3L2 CRTAC1 CRYBG1 CTNND1 CTSF CTTNBP2NL CX3CL1 CYB561 CYB561A3 CYB5R3 CYRIB CYTH3 CYTIP DAG1 DCLK3 DCTN1 DDB1 DDX41 DDX46 DEF6 DGAT2 DGKG DHRS7B DIAPH2 DIP2C
DIPK1A DIPK2A DLEC1 DNAH11 DNAJB9 DOCK8 DOK3 DOP1A DSTN DTNA DUSP5 E2F1 ECH1 ECI2 EHHADH EIF2S3 ELMO2 ELOVL5 ELOVL6 EMC8 ENHO ENTREP1 EPB41L1 EPCAM ERMP1
EVL EZR FABP1 FAM107B FAM171A1 FAR1 FBXL14 FBXO30 FCGRT FFAR2 FFAR4 FIG4 FIGNL1 FKBP4 FLNA FLOT2 FMNL1 FOXN3 FPR1 FRMD4A FUCA1 FURIN FXYD5 FYCO1 FZD4
G3BP1 GADD45G GAK GALE GALNT3 GARS1 GAS2L1 GCM2 GCNT2 GGTA1 GLUD1 GLUL GMCL1 GMDS GMPR GOLM1 GPAT3 GPCPD1 GPR33 GPRASP3 GRAMD4 GRHL3 GSR H2AZ2 HADHB
HAVCR2 HDAC4 HEBP1 HIP1R HJURP HMGB1 HMGB2 HMGCL HNRNPA2B1 HNRNPF HNRNPL HNRNPU HPRT1 HPS4 HR HS6ST1 HSD17B4 HSD3B7 HSPA12A HSPA4L HTR2C ID3 IFFO1 IFITM10 IFT140
IFT81 IGF2BP2 IGFLR1 IGSF3 IL12RB2 IL16 IL17D IL17RA IL18 IMPA2 IMPDH1 INKA1 INTS10 IPMK IQGAP1 ITGAD ITPRIPL2 JUP KAT6B KAZALD1 KCNE3 KCNK5 KDM5C KIF11 KIF13A
KIF23 KLF10 KLHDC4 KLHL2 KLHL25 KNTC1 KPNA2 KRCC1 KRT19 L1CAM LAPTM4A LAPTM4B LAPTM5 LCP1 LEPR LGALSL LIF LIMA1 LIX1 LMBR1 LMNA LMNB1 LMO4 LPCAT3 LPIN1
LPL LRIG3 LRRC3 LRRFIP1 LSP1 LSR LY75 LYPLA2 LYPLAL1 LYRM4 MAK MAOA MAP1LC3A MAP1LC3B MAP2K1 MAP3K5 MAP3K8 MAP7D3 MAPK1 MAPK3 MAPK6 MARCO MARK2 MARVELD1 MAT2A
MATN2 MBNL3 MCAM MCCC2 MCEMP1 MCM2 MCM4 MCM5 MCM7 MCOLN3 MCTP2 ME2 MEGF9 MEIS3 MGST3 MICAL1 MICAL3 MIP MKI67 MLF1 MLLT1 MMD MOB3A MRC1 MS4A8
MTA3 MTMR7 MTSS1 MXI1 MYADM MYD88 MYH9 MYL12B MYO6 MYO9A MYRIP NAA60 NAALAD2 NABP1 NAGA NAPRT NCAPG NCEH1 NCOA1 NCOA4 NCOR2 NEDD9 NEK2 NELFCD NET1
NEURL1B NFAM1 NFIA NFYC NIBAN1 NIPA2 NLN NLRX1 NR3C1 NR4A1 NRIP1 NRM NSF NUMA1 NUMB NUP210 NUP35 NUSAP1 NXT2 OAF OCLN OSBPL9 OTULINL OXSR1 P2RY13
PABIR2 PAG1 PALD1 PAQR4 PARVG PATJ PBX1 PCLAF PCYOX1 PDE4B PDK4 PDLIM1 PELI1 PERP PHGDH PIGB PIK3AP1 PILRA PIMREG PITHD1 PITPNA PKMYT1 PLCB1 PLEK PLEKHB2
PLEKHG1 PLET1 PLIN2 PLK3 PLK4 PLOD1 PNPLA3 PNPLA5 PNPLA8 PNPO POLR1A POLR2A POMGNT2 PON2 PPARG PPM1J PPP1R9A PPP2R1B PPP2R5A PPT1 PPT2 PRAG1 PRC1 PRDM1 PRKAR2A
PRKAR2B PRKCH PRKN PROS1 PROX1 PRUNE2 PTBP3 PTP4A1 PTPN12 PWWP3A PXMP4 PYGL PYGO2 QSOX1 R3HDM4 RAB11B RAB11FIP1 RAB11FIP3 RAB14 RAB19 RAB2B RAB32 RAB44 RAB6B RAC1
RACGAP1 RAD54B RADX RAMP1 RANGAP1 RAP1B RARA RASSF3 RASSF4 RASSF5 RASSF6 RBBP4 RBL1 RBM7 REEP5 REXO2 REXO5 RHOF RIMS3 RND3 ROCK2 RPUSD3 RRAS2 RRM2 RTN3
RUFY4 RUNX1 RUNX2 RXRA S100A11 SAMTOR SARAF SASH3 SCARB1 SCARB2 SCP2 SDR39U1 SEC14L2 SEL1L SELENOP SEMA3E SEMA6D SEPTIN11 SEPTIN9 SF1 SFXN3 SGK1 SGSM3 SH2D3C SH3BGRL
SH3BGRL2 SH3BP5 SH3TC1 SHC1 SHC3 SHISA7 SHMT1 SHTN1 SIRAL1 SIRPA SKP1 SLC12A7 SLC16A10 SLC22A17 SLC25A16 SLC35H1 SLC37A3 SLC39A2 SLC41A1 SLC66A2 SLC66A3 SLC67A2 SLC6A4 SLC6A6 SLC71A2
SLC9A2 SLC9A4 SLC9A7 SLCO2B1 SMAD1 SMARCA5 SMC2 SNN SNRK SNTA1 SNX1 SNX10 SORBS3 SORT1 SPC24 SPECC1 SPEF1 SPIRE1 SPTLC2 SRSF3 SSRP1 STAP2 STAT5A STAT6 STK10
STK17B STK4 STK40 STMN1 STOM SUCLG2 SULF2 SULT4A1 SVIL SYNE1 SYNE2 SYPL1 TAF1B TALDO1 TASL TAX1BP3 TBC1D15 TBC1D9B TC2N TCF19 TENT4B TESMIN TGFBR2 TIFAB TLR2
TLR8 TMCC3 TMED5 TMEM138 TMEM154 TMEM216 TMEM245 TMEM41A TMEM64 TMEM9B TMOD3 TMSB4X TNFRSF18 TNFRSF21 TNS1 TOB1 TOM1L2 TOMM34 TOP2A TOP2B TOR1AIP2 TP53I11 TP53I13 TP53INP2 TPD52
TPPP TPPP3 TPX2 TRADD TRAPPC8 TREM1 TRH TRIM25 TRIM29 TRIM37 TRIM46 TRIM47 TSC22D3 TTC39A TTC7B TUSC3 UAP1 UBASH3B UBE2H UBQLN1 UBR5 UCHL3 UCK2 UCP3 UHRF1
UNC5A USP22 USP49 VAMP3 VASP VAV2 VKORC1L1 VRK1 VSTM2A WDFY3 WDFY4 WDR11 WNT5B XRCC5 YWHAH ZBTB32 ZBTB4 ZCCHC14 ZDHHC2 ZFAND2A ZFP36L2 ZFYVE26 ZMPSTE24
